# BRD-K13566078_BMS-345541_MCF7_3_h_0.04_um

Organism: Homo sapiens
Source: Harmonizome dataset LINCS L1000 CMAP Signatures of Differentially Expressed Genes for Small Molecules
Set type: small molecule perturbation
Association: gene-small molecule associations by differential expression of gene following small molecule perturbation
Measurement: gene expression by L1000 assay

Increased expression (24):
- 1060P11.3
- ADD3 (adducin 3)
- ANK3 (ankyrin 3)
- CHI3L1 (chitinase 3 like 1)
- CXCR4 (C-X-C motif chemokine receptor 4)
- DDAH1 (dimethylarginine dimethylaminohydrolase 1)
- EPB41L3 (erythrocyte membrane protein band 4.1 like 3)
- EPCAM (epithelial cell adhesion molecule)
- FBP1 (fructose-bisphosphatase 1)
- FN1 (fibronectin 1)
- IGFBP2 (insulin like growth factor binding protein 2)
- IGHM (immunoglobulin heavy constant mu)
- IL13RA2 (interleukin 13 receptor subunit alpha 2)
- IL7R (interleukin 7 receptor)
- ITGBL1 (integrin subunit beta like 1)
- LGALS4 (galectin 4)
- MAMLD1 (mastermind like domain containing 1)
- MXRA5 (matrix remodeling associated 5)
- NEBL (nebulette)
- RGS2 (regulator of G protein signaling 2)
- RHOBTB3 (Rho related BTB domain containing 3)
- RRAS2 (RAS related 2)
- TM9SF3 (transmembrane 9 superfamily member 3)
- XIST (X inactive specific transcript)

Decreased expression (41):
JADE2 APPBP2 FZD6 LCN2 KRT15 RARRES1 PFKP ACKR3 PTPRK ITPR1 KRT4 PXDN PIK3C2B NRN1 CELSR1 SPAG4 SLPI CXCL5 IGFBP5 FABP4 LOC100505650 KRT7 KRT13 PPL CEACAM5
SNAP25 RBPMS SPOCK1 SPARCL1 SPP1 TIA1 ABCC5 FCGBP C2CD2 TCFL5 CA12 AHNAK2 UPK1B AGT AGR2 AQP3
